# CRCGN009_HEPG2_24H:C10

Organism: Homo sapiens
Source: Harmonizome dataset Carcinogenome Chemical Perturbation Carcinogenicity Signatures
Set type: small molecule perturbation
Association: gene-small molecule perturbation associations by differential expression of gene following small molecule perturbation
Measurement: gene expression by L1000 assay

nitrobenzene 5.15 um perturbation at 24 h in HEPG2 (Carcinogenome)

Increased expression (20):
- DENND2D (DENN domain containing 2D)
- GPER1 (G protein-coupled estrogen receptor 1)
- TIAM1 (TIAM Rac1 associated GEF 1)
- BLMH (bleomycin hydrolase)
- INPP4B (inositol polyphosphate-4-phosphatase type II B)
- MAMLD1 (mastermind like domain containing 1)
- PRR15L (proline rich 15 like)
- PPARG (peroxisome proliferator activated receptor gamma)
- ATP11B (ATPase phospholipid transporting 11B (putative))
- GSTZ1 (glutathione S-transferase zeta 1)
- P4HTM (prolyl 4-hydroxylase, transmembrane)
- HOXA10 (homeobox A10)
- MCUR1 (mitochondrial calcium uniporter regulator 1)
- DIPK1A (divergent protein kinase domain 1A)
- TRAM2 (translocation associated membrane protein 2)
- RRAGA (Ras related GTP binding A)
- TEX10 (testis expressed 10)
- EVL (Enah/Vasp-like)
- PMM2 (phosphomannomutase 2)
- CYCS (cytochrome c, somatic)

Decreased expression (22):
ZMIZ1, PCNA, TLR4, GOLT1B, OXA1L, ST6GALNAC2, CCNB2, HERPUD1, ADI1, PECR, CDKN1B, PUF60, VAT1, PEG10, DERA, PTPRK, GNAS, EGF, CD320, IARS2, RIBC2, SNX11
